# CPC012 PHH 24H-BRD-K81795824-10.0

Organism: Homo sapiens
Source: Enrichr library LINCS L1000 Chem Pert
Set type: genes differentially expressed after treatment with a drug or compound
Resource: https://clue.io/

Up-regulated or higher (48):
ADAMTS8, IGHM, KAT7, CGREF1, ANKMY1, ACTL8, SUPV3L1, ASIC2, SLC5A6, FLJ42627, CTRB2, NABP1, ADIPOR1, BIRC2, GRN, AP2S1, ARHGAP19, ALG6, CPA2, CDKN2D, DCUN1D4, BMAL1, ARHGAP22, EPHA3, ADH5,
ATP6V0A1, ERG, ERAP1, ANGEL2, CSNK1G1, ITFG2, DKK3, DPYSL4, C6orf62, CHMP6, JPT2, HNRNPH2, GTF2H3, DENR, SPAG7, KHDRBS3, AKT1, PRY, COX7C, PAF1, NPY, CEBPD, ITIH3

Down-regulated or lower (42):
- ABAT (4-aminobutyrate aminotransferase)
- ABCE1 (ATP binding cassette subfamily E member 1)
- ADA (adenosine deaminase)
- ALOX5AP (arachidonate 5-lipoxygenase activating protein)
- ATP6V0E1 (ATPase H+ transporting V0 subunit e1)
- ATRAID (all-trans retinoic acid induced differentiation factor)
- BAD (BCL2 associated agonist of cell death)
- CASKIN2 (CASK interacting protein 2)
- CBFA2T2 (CBFA2/RUNX1 partner transcriptional co-repressor 2)
- CYLC1 (cylicin 1)
- EFNB2 (ephrin B2)
- FGA (fibrinogen alpha chain)
- FRZB (frizzled related protein)
- GNPDA1 (glucosamine-6-phosphate deaminase 1)
- GP2 (glycoprotein 2)
- GYG2 (glycogenin 2)
- HNRNPL (heterogeneous nuclear ribonucleoprotein L)
- IER3IP1 (immediate early response 3 interacting protein 1)
- IPO7 (importin 7)
- KLHL20 (kelch like family member 20)
- L1CAM (L1 cell adhesion molecule)
- LAMB4 (laminin subunit beta 4)
- LILRB3 (leukocyte immunoglobulin like receptor B3)
- MAPK9 (mitogen-activated protein kinase 9)
- MFNG (MFNG O-fucosylpeptide 3-beta-N-acetylglucosaminyltransferase)
- MTMR8 (myotubularin related protein 8)
- NALF2 (NALCN channel auxiliary factor 2)
- NCK1 (NCK adaptor protein 1)
- NHLRC2 (NHL repeat containing 2)
- NRP1 (neuropilin 1)
- NRTN (neurturin)
- NUP133 (nucleoporin 133)
- OGFOD2 (2-oxoglutarate and iron dependent oxygenase domain containing 2)
- OPRM1 (opioid receptor mu 1)
- PMS2P5 (PMS1 homolog 2, mismatch repair system component pseudogene 5)
- RREB1 (ras responsive element binding protein 1)
- SLC26A1 (solute carrier family 26 member 1)
- SOX11 (SRY-box transcription factor 11)
- ST8SIA3 (ST8 alpha-N-acetyl-neuraminide alpha-2,8-sialyltransferase 3)
- TCF12 (transcription factor 12)
- TMT1A (thiol methyltransferase 1A)
- ZNF821 (zinc finger protein 821)
